Set: WEE1 CPC006 HA1E 24H:BRD-K54256913-001-01-2:10
Species: Homo sapiens
Database: KEA3, L1000FWD kinase drug targets library
Content: genes that change under drugs that target the kinase (L1000)

Genes (454):
KRT17, H2BC12L, CALM3, INSIG1, TPSB2, GMDS, MEIS2, CDCA8, TUBB2A, PEA15, EGR1, TLE5, PROM1, HOXA10, ENO1, PLAC8, DDB2, HNRNPH3, GNE, SULF1, IMPA2, TPD52, TEX10, RAD9A, HMGN2,
TAX1BP3, FOXO4, KIZ, CCR7, RAP2C, CPE, CLEC2B, INSM1, IGFBP2, NQO1, F8, LDOC1, H2BC7, NEFH, SERPINE2, PDGFRA, TCF3, TYRP1, ALDH1A3, WFDC1, LAMB1, FOXC1, AQP1, PDK4, COG5,
ASL, VCAN, SLC38A6, AKR1C3, CXCL6, NIBAN1, SCD5, TSC22D1, DEFB1, TNFRSF11B, SFRP1, COG7, LEF1, CCN5, SLC25A20, C1QB, VEGFA, TNC, ODC1, PERP, MKNK2, FXYD2, SPP1, GCC2, NFKBIA,
VAMP5, FUCA1, P2RY14, LGALS3, LRRC15, AK4, CSRP2, CYCS, LYPD1, FOXO1, FOXG1, FAM171A1, MT1G, HLA-DQA1, SPAG5, SPOCK1, SHMT1, KCTD12, GLRX, STRA6, BTN3A2, PYCARD, RNASE1, CCT2, H3C10,
HEATR1, PARP2, CASP7, CD163, RAB2A, GJA1, ANXA6, CDKN1A, AZGP1, GCLM, SLC25A4, NAGK, PAN2, SLC12A2, YWHAE, GEM, KPNA2, FDXR, PLA2G2A, CPA3, NINJ1, PCDH7, HOXA5, SPATS2L, KRT7,
TM2D1, PRKACB, SRGN, TUBB2B, MMP7, NPEPL1, TMEM45A, ATP6V1D, RGL1, C3, NOTCH2NLA, ZDHHC11, ACAT2, ENPP2, SLC25A36, CREBL2, S100A7, AREG, CDV3, CHEK2, ELK3, GPSM3, PDLIM5, KRT15, ISG15,
CNOT4, H4C11, ID1, H2AZ2, CTSB, PDLIM4, CDH1, TAF1D, CAMK2N1, LDLR, AKR1B10, RNF7, CSTA, BEX3, FBLN1, TXN, ARMCX1, FUT8, PLBD1, EGFL6, MOXD1, CDH2, MAGI2, RHOBTB3, TM9SF3,
H2BC12, SLIT2, HSP90B1, MUC5B, TFPI2, IGHM, CFI, SERP1, PDE3B, F13A1, CDKN1B, ZIC1, NFIL3, SLC27A2, NEK2, CBX6, ST8SIA1, SOX11, AMZ2, PNRC1, TGFBR2, TXNRD1, IQGAP1, CYP4F3, COX17,
IL32, ANK2, ACYP2, DDC, SLC25A37, CCL8, STK26, CA2, SCG5, H2AC6, CDC25B, CST7, TNS1, C4BPA, MICA, RRM2, H2BC9, CENPA, ARL4A, F2RL1, CLDN10, ANKRD10, TCN1, SPINK1, SUV39H1,
H2AZ1, PTTG1IP, HLA-DQB1, GPNMB, RPS4Y1, STX1A, TPSAB1, PRDX1, H2AC25, ASRGL1, IRAK1, DAB2, QPCT, DNAJA3, CD36, SLC16A3, ALDH1A2, GCLC, NOTCH2, HAT1, FRY, SAMSN1, MDFIC, CDKN2C, SFN,
KIF14, ACKR3, MGP, SACS, HAND2-AS1, HP, TRIM38, SCML1, FDX1, MMP24, SPRR1B, PTK2, IL1B, DAPK1, ETV5, SEL1L3, THBS2, HIPK1, AURKA, H2BC21, HMGB2, NFIB, SUPV3L1, FGL1, APOLD1,
SDC1, NPTX2, EMX2, P4HA2, CYB5A, CXCR4, TM4SF1, KRT18, SNAI2, STAB1, ALDH1A1, GLUL, KRT20, AKR1C2, GPX2, PCNA, CHIC2, DUSP22, MYH10, FKBP1A, ITGA6, TRMT5, TPPP3, GAREM1, TAF9,
TMEM97, HK2, IER5, SMAGP, ALDH8A1, ABCC4, LMO3, NNMT, HMGB3, RAD21, SQLE, GAS2L1, H2BC6, EIF5, AKR1C1, LSM7, CNPY2, EPB41L3, ATP1A2, BHMT, ENC1, ASAP1, DUOX2, CCNE2, PTPRD,
MARCKS, WASHC4, PLTP, CHST15, BNIP3L, PRDX6, FOXJ3, B4GALT5, CD1C, H2BC5, KLF10, EPS8, FST, MAN2A1, N4BP2L2, HNRNPD, HRH1, SHROOM2, FASTKD5, SLC3A1, NRIP3, CD14, TSPAN13, C9, UCHL1,
SERPINB2, PDGFC, ZBTB20, GDF15, AGT, H1-10, ZMIZ1, NDC80, IFI27, PSRC1, FPGS, CCNB2, FRMD4B, LIMCH1, MTSS1, ELF3, ANXA5, FABP1, EGR4, PPARD, PTTG1, C3AR1, LPP, BCL6, NGRN,
RPL38, GALNT12, C1QA, KRT14, OAS1, UGCG, PAX8, ING2, RELB, TSPAN1, TXNL4B, WNT5A, ROBO1, PGK1, RUFY3, TADA3, CIAO3, IL6ST, HAMP, TNNT1, CRYAB, CCL2, MT1F, STAR, COMMD10,
GPRC5B, RUFY2, CHI3L1, RNMT, JUND, RETREG1, SH3BP4, EBAG9, ALDOA, FBXO11, RGS4, SKIC8, KRT5, BUB1, PTGIS, ANO10, TGM2, KIF20A, BICC1, CD9, CDH6, GALNT14, CRABP2, ADAMTS1, FARP1,
MSMB, HMOX1, S100A8, STK3, PACSIN3, MYL9, ACO1, KIF2C, COCH, SLC39A8, CAPG, SRI, BIN1, GYG2, SLC39A6, KLK6, DUSP4, CAV1, SPARCL1, PRKAR2B, MMP12, FN1, H1-2, SELENBP1, GPM6B,
TPK1, PTGER4, HPGD, HOXA11
